# BRD-A72180425_2-[(chloroacetyl)(4-methoxyphenyl)amino]-N-(2-phenylethyl)-2-thien-2-ylacetamide_HCC515_6.0_h_10.0_um

Organism: Homo sapiens
Source: Harmonizome dataset LINCS L1000 CMAP Signatures of Differentially Expressed Genes for Small Molecules
Set type: small molecule perturbation
Association: gene-small molecule associations by differential expression of gene following small molecule perturbation
Measurement: gene expression by L1000 assay

Increased expression (70):
JMJD6, CHORDC1, GAGE3, MAFF, DNAJB4, DUSP1, PIK3CA, MAGEA6, MAP1LC3B, CHI3L1, LST1, P4HA2, IL17RB, DSP, COL6A2, CLEC2B, FTH1, GPNMB, GULP1, IER5, 1060P11.3, WT1, SERPINH1, BTG2, MMP9,
VEGFA, RIOK3, MMP12, MAGEA3, DUSP2, EGR1, JUN, GCLM, HSP90AB1, STAM, TSC22D3, FOSB, RGS1, HSPD1, CCN2, NR4A1, OSER1, NEAT1, FOS, BAG3, SATB2, HERPUD1, SPON2, ASS1, HSPH1,
DNAJB1, KDM3A, CD69, SERTAD2, ME1, KLHL24, JUND, SFRP4, CTSK, CXCL8, DDC, HMOX1, HSPA8, TCTA, PPP1R15A, H2BC8, HSPA6, UGT2B17, ATF3, DDIT3

Decreased expression (79):
ADD3, ADO, AGR2, ANXA1, APPBP2, ARHGDIB, CA12, CAMK2N1, CAV1, CCNA2, CEACAM6, CEMIP2, CRIP1, CRYBG1, CTSC, CXCL1, DAPK1, DPYD, DUSP6, EFEMP1, ERBB2, ERLIN1, FABP7, FLNB, G3BP1,
GALNT7, GRB14, GZMB, HACD2, HES1, HOXC6, IGFBP4, LAMB1, MAGED1, MDFIC, MET, MGP, MLEC, MMD, MSH6, MYC, NFKBIA, NNMT, NOTCH2, PAXIP1, PBX1, PEG10, PIP4K2B, PLAAT3, PLCB3,
PLK1, PRKCA, PTCH1, RCAN1, RGS2, S100A8, SERPINB9, SERPINE2, SOX4, SOX9, SPARC, SPTBN1, STOM, SUV39H1, TARBP1, TFF1, TFF3, TFPI2, TGFBR2, TMEM47, TNC, TNS3, TOP2A, TRIM14, TSPAN8,
UNC119B, VCAN, WWTR1, ZBTB18
